RBP1
Homo sapiens, Enrichr library LINCS L1000 CRISPR KO Consensus Sigs

Set type: genes differentially expressed after knockdown, knockout, mutation or overexpression of the named gene
Resource: https://maayanlab.cloud/sigcom-lincs/#/Download

Up-regulated or higher (249):
ABCC1, ACD, ACKR3, ADAM9, ADAMDEC1, ADGRG6, AGPAT5, AGR2, AGRN, AKR1C1, AKR1C2, AKR1C3, ALDH1A1, ALDH2, AMIGO2, AMPD2, ANKRD11, ANXA3, APBB2, ARFGEF2, ARG1, ARID4B, ARNT2, ASAH1, ASCL1,
ASPN, ATG4B, BASP1, BAZ2B, BBIP1, BBX, BCAM, BMP4, BRD4, CADM1, CALD1, CCDC47, CCNH, CCP110, CD46, CDC42EP3, CEP63, CFH, CHD9, CHGB, CHN2, CHST1, CIAO3, CKAP4, CLC,
CLGN, COL11A1, COL16A1, COL21A1, COL4A5, COL4A6, CPE, CRIM1, CSGALNACT1, CSRP1, CTSH, CUX2, CXCL10, CXCL11, CXCL9, CYP24A1, DDAH1, DDX42, DHRS2, DIPK1A, DLK1, DMD, DMXL2, DNAJA3, DSG2,
EDNRA, EIF2AK3, ENPP1, EPB41L4B, EPHX1, FABP1, FAM114A1, FAM13A, FCN1, FGL2, FNDC3B, FXYD6, FZD10, GALC, GALNT2, GALNT3, GATA6, GCA, GCH1, GGH, GLCE, GNA11, GOLGA8A, GOLGA8H, GPRASP1,
GPX2, GREM1, GUCY1A1, GULP1, HEPH, HHEX, HNMT, HPGD, HYOU1, IGF2BP3, IL1R1, INA, INSM1, IRS1, ISYNA1, KAT6B, KCNK3, KCTD14, KDM6A, KLHL23, KRAS, KRT81, KYNU, L1CAM, LEPROT,
LGR4, LIMCH1, LIMK2, LONP2, LRP4, LRPPRC, LRRC49, LTBP1, LTBP4, MAGEA12, MAGEA3, MAGEA6, MANSC1, MAP4K3, MARCKS, MATN2, MEIS2, MID1, MON2, MTUS1, MYO1D, MYO5C, NBEA, NBPF10, NCAM1,
NDE1, NEBL, NFASC, NPTN, NPTX2, NRIP1, NT5E, NUAK1, OLFM4, PAWR, PCDH9, PCNA, PCP4, PDE10A, PDE1A, PDE8A, PDGFRL, PDLIM7, PDPK1, PDZRN3, PIGB, PIP5K1B, PIR, PKD1, PLA2G4A,
PLEKHA5, PLN, PLOD2, PLXNA1, PLXNB2, PLXNC1, PON3, PPP2R5E, PRKCZ, PTER, PTGER4, PTPRD, PTPRK, PWP1, QPCT, RAI14, RIN2, RNF13, ROBO1, RPS6KA5, RTN2, RXYLT1, S100P, SCG5, SCML1,
SEMA3C, SEMA6A, SERINC5, SGCE, SH3BGRL, SLC22A3, SLC24A3, SLC26A2, SLC27A2, SLC38A1, SMARCA2, SMC1A, SNAI2, SOBP, SOCS2, SORL1, SPINT2, STAG2, STAR, STXBP2, SULF1, SULT1A1, TASOR2, TBC1D9, TCIRG1,
TDO2, TMEM106B, TMEM123, TMEM131, TNS3, TOX3, TPM1, TSNAX, TXNDC9, TYMP, USP6NL, VCAM1, VCL, VNN2, VPS13B, VPS13C, WASHC4, WT1, WWC3, XAF1, ZMIZ1, ZNF12, ZNF423, ZNF518A

Down-regulated or lower (245):
A2M, ABCA8, ABLIM3, ACAA2, ACKR1, ACLY, ACTB, ADAMTS1, ADCY7, ADH5, ADIPOQ, ADM, AK5, AKAP7, ALDH1A3, ALOX5AP, AQP1, AQP3, ARHGDIB, ARHGEF6, ARPC1A, ATP6V0E2, ATP6V1F, B2M, BAG3,
BAMBI, BBOX1, BDH2, BEX1, BIN1, BTN3A2, C3, CA2, CASP2, CD1A, CD1B, CD2, CD36, CD3D, CD53, CD59, CD8A, CD99, CDH6, CENPE, CFI, CHI3L1, CLDN7, CLEC2B, COLEC12,
CRABP2, CRCT1, CRYAB, CRYBG1, CST7, CTSB, CTSV, CTSZ, CX3CL1, DCK, DEFB1, DHRS7, DOK5, DSG3, DSP, ECH1, ECI2, EGR1, EGR2, EIF1AY, ELF3, ELL2, EMC3, EMP1, EXOC5,
FABP4, FABP5, FABP7, FHL1, FLT3, FMO2, FOSL1, GABRP, GAL, GALNT11, GBP2, GIMAP5, GLUL, GNA13, GNAS, GPR183, GPX3, GYPC, HACD2, HIP1, HLA-B, HLA-DQA1, HOPX, HOXB2, HOXB7,
HOXC6, HRH1, HSPB1, IFI16, IFITM1, IFITM2, IFITM3, IKBKE, IL1B, IMPA2, JPT1, KDM5D, KIF20A, KLK10, KLK13, KRT1, KRT14, KRT15, KRT16, KRT17, KRT19, KRT5, KRT6A, KRT6B, LAMP1,
LAMTOR2, LCP1, LMNB1, LPL, LSM5, LY6D, LYVE1, MALL, MAOB, MCL1, MDK, MEX3D, MMP7, MSX1, MUC16, MXRA7, NCK1, NDUFA3, NDUFA7, NES, NEU1, NHERF1, NMB, NMD3, NPR3,
NT5DC2, OPHN1, PARP1, PCOLCE, PDZK1IP1, PEBP1, PHLDA1, PI3, PKP1, PLAAT4, PLIN1, PLK1, PODXL, POLR2L, PPID, PPP1R1A, PRDX1, PRDX2, PRKAR2B, PSMB6, PSMB8, PSMB9, PSMC3, PTN, PTPN7,
PTX3, RAD51C, RAP2B, RASGRP1, RBM48, RBP4, RCAN1, RGCC, RHOA, RIT1, RNF125, S100A10, S100A2, S100B, SASH3, SCD, SCD5, SCEL, SCGB2A2, SEL1L3, SEMA4D, SERPINB2, SERPINB6, SERPINE2, SET,
SFTPC, SH3BGRL3, SIRT3, SKAP1, SLA, SLC16A1, SLC2A3, SLC4A4, SMAGP, SOX10, SOX4, SPINK5, SPON1, SPRR1A, SPRR1B, SPRR2B, SPRR3, SRPX, STAC, STC2, STK24, STK32B, STOM, TAL1, TBXT,
TCTN2, TEX10, TFF1, TFPI, TGFBR2, TIMP4, TM4SF1, TMPRSS11D, TMPRSS11E, TNC, TPX2, TRIP6, TUBB2A, UBB, UBE2H, UBXN7, UPP1, VCAN, VTCN1, VWF
